Organism: Homo sapiens
Source: Harmonizome dataset LINCS L1000 CMAP Signatures of Differentially Expressed Genes for Small Molecules
Set type: small molecule perturbation
Association: gene-small molecule associations by differential expression of gene following small molecule perturbation
Measurement: gene expression by L1000 assay

Increased expression (104):
- 1060P11.3
- ADIRF (adipogenesis regulatory factor)
- AHNAK2 (AHNAK nucleoprotein 2)
- ALDH1A3 (aldehyde dehydrogenase 1 family member A3)
- ANGPTL2 (angiopoietin like 2)
- ANKRD36B (ankyrin repeat domain 36B)
- CAPRIN2 (caprin family member 2)
- CBLB (Cbl proto-oncogene B)
- CCN3 (cellular communication network factor 3)
- CCND1 (cyclin D1)
- CCNG2 (cyclin G2)
- CDK19 (cyclin dependent kinase 19)
- CEP68 (centrosomal protein 68)
- CFD (complement factor D)
- CHRDL1 (chordin like 1)
- CIRBP (cold inducible RNA binding protein)
- COQ8A (coenzyme Q8A)
- CSGALNACT1 (chondroitin sulfate N-acetylgalactosaminyltransferase 1)
- CTSF (cathepsin F)
- CTSK (cathepsin K)
- DCN (decorin)
- DEFB1 (defensin beta 1)
- DIP2C (DIP2 acetate--CoA ligase C (putative))
- DKK1 (dickkopf Wnt signaling pathway inhibitor 1)
- DSP (desmoplakin)
- DUSP1 (dual specificity phosphatase 1)
- DUSP3 (dual specificity phosphatase 3)
- EGR1 (early growth response 1)
- EGR3 (early growth response 3)
- EIF3D (eukaryotic translation initiation factor 3 subunit D)
- EMP1 (epithelial membrane protein 1)
- EPAS1 (endothelial PAS domain protein 1)
- F13A1 (coagulation factor XIII A chain)
- F2RL1 (F2R like trypsin receptor 1)
- FOSB (FosB proto-oncogene, AP-1 transcription factor subunit)
- FXYD2 (FXYD domain containing ion transport regulator 2)
- GAB2 (GRB2 associated binding protein 2)
- GAS6 (growth arrest specific 6)
- GPR137B (G protein-coupled receptor 137B)
- GPRC5B (G protein-coupled receptor class C group 5 member B)
- GSE1 (Gse1 coiled-coil protein)
- H2AC6 (H2A clustered histone 6)
- HDAC6 (histone deacetylase 6)
- HMGA2 (high mobility group AT-hook 2)
- HOXD1 (homeobox D1)
- IRS2 (insulin receptor substrate 2)
- ITGBL1 (integrin subunit beta like 1)
- ITPR3 (inositol 1,4,5-trisphosphate receptor type 3)
- JADE2 (jade family PHD finger 2)
- KLF6 (KLF transcription factor 6)
- KLHL21 (kelch like family member 21)
- KLHL24 (kelch like family member 24)
- KRT19 (keratin 19)
- LAMC2 (laminin subunit gamma 2)
- LETMD1 (LETM1 domain containing 1)
- LIF (LIF interleukin 6 family cytokine)
- LINC00342 (long independently transcribed non-coding RNA 342)
- LRRC15 (leucine rich repeat containing 15)
- LXN (latexin)
- MAF (MAF bZIP transcription factor)
- MAFF (MAF bZIP transcription factor F)
- MARCHF8 (membrane associated ring-CH-type finger 8)
- MCOLN3 (mucolipin TRP cation channel 3)
- ME3 (malic enzyme 3)
- MNT (MAX network transcriptional repressor)
- N4BP2L1 (NEDD4 binding protein 2 like 1)
- NMRK1 (nicotinamide riboside kinase 1)
- NPC1 (NPC intracellular cholesterol transporter 1)
- NPIPB3 (nuclear pore complex interacting protein family member B3)
- NT5E (5'-nucleotidase ecto)
- OPTN (optineurin)
- OSBPL3 (oxysterol binding protein like 3)
- PEG3 (paternally expressed 3)
- PERP (p53 apoptosis effector related to PMP22)
- PLA2G2A (phospholipase A2 group IIA)
- PLPP3 (phospholipid phosphatase 3)
- RALA (RAS like proto-oncogene A)
- RALGDS (ral guanine nucleotide dissociation stimulator)
- RANBP2 (RAN binding protein 2)
- RAPGEF2 (Rap guanine nucleotide exchange factor 2)
- RNF144A (ring finger protein 144A)
- RRAGD (Ras related GTP binding D)
- SELENOP (selenoprotein P)
- SEMA3C (semaphorin 3C)
- SH3BP5 (SH3 domain binding protein 5)
- SLC4A1 (solute carrier family 4 member 1 (Diego blood group))
- SOX4 (SRY-box transcription factor 4)
- SPATA20 (spermatogenesis associated 20)
- ST18 (ST18 C2H2C-type zinc finger transcription factor)
- SYNE3 (spectrin repeat containing nuclear envelope family member 3)
- TFPI (tissue factor pathway inhibitor)
- TM4SF1 (transmembrane 4 L six family member 1)
- TOMM20 (translocase of outer mitochondrial membrane 20)
- TPP1 (tripeptidyl peptidase 1)
- TRAK2 (trafficking kinesin protein 2)
- TUT7 (terminal uridylyl transferase 7)
- TXNIP (thioredoxin interacting protein)
- USP34 (ubiquitin specific peptidase 34)
- VAT1 (vesicle amine transport 1)
- ZFTA (zinc finger translocation associated)
- ZNF264 (zinc finger protein 264)
- ZNF292 (zinc finger protein 292)
- ZNF83 (zinc finger protein 83)
- ZSCAN18 (zinc finger and SCAN domain containing 18)

Decreased expression (125):
- ACAT2 (acetyl-CoA acetyltransferase 2)
- AKR1B10 (aldo-keto reductase family 1 member B10)
- AKR1C3 (aldo-keto reductase family 1 member C3)
- ALDH2 (aldehyde dehydrogenase 2 family member)
- APOC1 (apolipoprotein C1)
- ARF3 (ARF GTPase 3)
- ASNS (asparagine synthetase (glutamine-hydrolyzing))
- ATP2A2 (ATPase sarcoplasmic/endoplasmic reticulum Ca2+ transporting 2)
- BASP1 (brain abundant membrane attached signal protein 1)
- BEX1 (brain expressed X-linked 1)
- BNIP3 (BCL2 interacting protein 3)
- BST2 (bone marrow stromal cell antigen 2)
- CALR (calreticulin)
- CCND3 (cyclin D3)
- CDC25A (cell division cycle 25A)
- CDC45 (cell division cycle 45)
- CDC6 (cell division cycle 6)
- CDK2 (cyclin dependent kinase 2)
- CKAP4 (cytoskeleton associated protein 4)
- COL4A5 (collagen type IV alpha 5 chain)
- CSRP2 (cysteine and glycine rich protein 2)
- CTPS1 (CTP synthase 1)
- CTSC (cathepsin C)
- CXCL8 (C-X-C motif chemokine ligand 8)
- CYB5A (cytochrome b5 type A)
- CYP4B1 (cytochrome P450 family 4 subfamily B member 1)
- DCXR (dicarbonyl and L-xylulose reductase)
- DDIT4 (DNA damage inducible transcript 4)
- DHCR24 (24-dehydrocholesterol reductase)
- DHCR7 (7-dehydrocholesterol reductase)
- DTL (denticleless E3 ubiquitin protein ligase adapter)
- EGLN3 (egl-9 family hypoxia inducible factor 3)
- EIF4EBP1 (eukaryotic translation initiation factor 4E binding protein 1)
- EIF5A (eukaryotic translation initiation factor 5A)
- EMP2 (epithelial membrane protein 2)
- FADS2 (fatty acid desaturase 2)
- FBP1 (fructose-bisphosphatase 1)
- FEN1 (flap structure-specific endonuclease 1)
- GCLC (glutamate-cysteine ligase catalytic subunit)
- GCLM (glutamate-cysteine ligase modifier subunit)
- GGH (gamma-glutamyl hydrolase)
- GINS1 (GINS complex subunit 1)
- GINS2 (GINS complex subunit 2)
- GNAS (GNAS complex locus)
- GSTA1 (glutathione S-transferase alpha 1)
- HK2 (hexokinase 2)
- HMGCS1 (3-hydroxy-3-methylglutaryl-CoA synthase 1)
- ICMT (isoprenylcysteine carboxyl methyltransferase)
- IDI1 (isopentenyl-diphosphate delta isomerase 1)
- IGKC (immunoglobulin kappa constant)
- IGL (immunoglobulin lambda locus)
- JCHAIN (joining chain of multimeric IgA and IgM)
- LMNB1 (lamin B1)
- LRRC17 (leucine rich repeat containing 17)
- LRRC59 (leucine rich repeat containing 59)
- LYZ (lysozyme)
- MARS1 (methionyl-tRNA synthetase 1)
- MCM10 (minichromosome maintenance 10 replication initiation factor)
- MCM2 (minichromosome maintenance complex component 2)
- MCM3 (minichromosome maintenance complex component 3)
- MCM5 (minichromosome maintenance complex component 5)
- MLEC (malectin)
- MLLT11 (MLLT11 transcription factor 7 cofactor)
- MPZL2 (myelin protein zero like 2)
- MSMO1 (methylsterol monooxygenase 1)
- MYBL2 (MYB proto-oncogene like 2)
- MYCBP (MYC binding protein)
- NEFL (neurofilament light chain)
- NGRN (neugrin, neurite outgrowth associated)
- NME1 (NME/NM23 nucleoside diphosphate kinase 1)
- NME4 (NME/NM23 nucleoside diphosphate kinase 4)
- OAS1 (2'-5'-oligoadenylate synthetase 1)
- P4HB (prolyl 4-hydroxylase subunit beta)
- PCCB (propionyl-CoA carboxylase subunit beta)
- PCLAF (PCNA clamp associated factor)
- PCNA (proliferating cell nuclear antigen)
- PCP4 (Purkinje cell protein 4)
- PDIA3 (protein disulfide isomerase family A member 3)
- PDIA4 (protein disulfide isomerase family A member 4)
- PGAM1 (phosphoglycerate mutase 1)
- PGK1 (phosphoglycerate kinase 1)
- PHGDH (phosphoglycerate dehydrogenase)
- PIK3R1 (phosphoinositide-3-kinase regulatory subunit 1)
- PIR (pirin)
- PLAC8 (placenta associated 8)
- PMAIP1 (phorbol-12-myristate-13-acetate-induced protein 1)
- POLE2 (DNA polymerase epsilon 2, accessory subunit)
- POLR3K (RNA polymerase III subunit K)
- PPP1R3C (protein phosphatase 1 regulatory subunit 3C)
- PRPS1 (phosphoribosyl pyrophosphate synthetase 1)
- PSAT1 (phosphoserine aminotransferase 1)
- RAB5IF (RAB5 interacting factor)
- RAD51AP1 (RAD51 associated protein 1)
- REEP1 (receptor accessory protein 1)
- RFC2 (replication factor C subunit 2)
- RGS1 (regulator of G protein signaling 1)
- RGS5 (regulator of G protein signaling 5)
- RPN2 (ribophorin II)
- RRM2 (ribonucleotide reductase regulatory subunit M2)
- RTN1 (reticulon 1)
- SCD (stearoyl-CoA desaturase)
- SDF2L1 (stromal cell derived factor 2 like 1)
- SEL1L3 (SEL1L family member 3)
- SESN1 (sestrin 1)
- SKP2 (S-phase kinase associated protein 2)
- SLC1A4 (solute carrier family 1 member 4)
- SLC31A1 (solute carrier family 31 member 1)
- SLC7A11 (solute carrier family 7 member 11)
- SNRNP25 (small nuclear ribonucleoprotein U11/U12 subunit 25)
- SQLE (squalene epoxidase)
- SRGN (serglycin)
- SUB1 (SUB1 regulator of transcription)
- TIGAR (TP53 induced glycolysis regulatory phosphatase)
- TIMELESS (timeless circadian regulator)
- TK1 (thymidine kinase 1)
- TMEM47 (transmembrane protein 47)
- TMEM97 (transmembrane protein 97)
- TMPO (thymopoietin)
- TNFSF10 (TNF superfamily member 10)
- TRIP13 (thyroid hormone receptor interactor 13)
- UNC13B (unc-13 homolog B)
- WARS1 (tryptophanyl-tRNA synthetase 1)
- WASF3 (WASP family member 3)
- YARS1 (tyrosyl-tRNA synthetase 1)
- ZWINT (ZW10 interacting kinetochore protein)

Gene list: BRD-A45498368_WYE-125132_HS578T_24_h_3.33_um
